Organism: Homo sapiens
Source: Harmonizome dataset LINCS L1000 CMAP Signatures of Differentially Expressed Genes for Small Molecules
Set type: small molecule perturbation
Association: gene-small molecule associations by differential expression of gene following small molecule perturbation
Measurement: gene expression by L1000 assay

Increased expression (65):
- KRT23 (keratin 23)
- TGFBI (transforming growth factor beta induced)
- MT1G (metallothionein 1G)
- ZNF586 (zinc finger protein 586)
- CDA (cytidine deaminase)
- ACTN4 (actinin alpha 4)
- KIF20A (kinesin family member 20A)
- IGL (immunoglobulin lambda locus)
- TPM1 (tropomyosin 1)
- MCUR1 (mitochondrial calcium uniporter regulator 1)
- CCT6A (chaperonin containing TCP1 subunit 6A)
- ITGA5 (integrin subunit alpha 5)
- CRISP3 (cysteine rich secretory protein 3)
- MAP1B (microtubule associated protein 1B)
- S100A9 (S100 calcium binding protein A9)
- UTP14A (UTP14A small subunit processome component)
- NBL1 (NBL1, DAN family BMP antagonist)
- ACP3 (acid phosphatase 3)
- MT1HL1 (metallothionein 1H like 1)
- G0S2 (G0/G1 switch 2)
- CAV1 (caveolin 1)
- DSG1 (desmoglein 1)
- GNA11 (G protein subunit alpha 11)
- HCAR3 (hydroxycarboxylic acid receptor 3)
- STEAP1 (STEAP family member 1)
- ALCAM (activated leukocyte cell adhesion molecule)
- PYGB (glycogen phosphorylase B)
- IGHM (immunoglobulin heavy constant mu)
- ZBTB16 (zinc finger and BTB domain containing 16)
- GPM6B (glycoprotein M6B)
- CRISPLD2 (cysteine rich secretory protein LCCL domain containing 2)
- TPSAB1 (tryptase alpha/beta 1)
- SQLE (squalene epoxidase)
- EPHB2 (EPH receptor B2)
- MT1F (metallothionein 1F)
- KIF14 (kinesin family member 14)
- S100A12 (S100 calcium binding protein A12)
- SEMA3C (semaphorin 3C)
- SCUBE2 (signal peptide, CUB domain and EGF like domain containing 2)
- LDLR (low density lipoprotein receptor)
- FLG (filaggrin)
- 1060P11.3
- FHOD3 (formin homology 2 domain containing 3)
- ANXA3 (annexin A3)
- IRAK1 (interleukin 1 receptor associated kinase 1)
- MT1H (metallothionein 1H)
- SQOR (sulfide quinone oxidoreductase)
- SMTN (smoothelin)
- EGFR (epidermal growth factor receptor)
- JMJD6 (jumonji domain containing 6, arginine demethylase and lysine hydroxylase)
- TPSB2 (tryptase beta 2)
- IL1R2 (interleukin 1 receptor type 2)
- KRT15 (keratin 15)
- ZMYM2 (zinc finger MYM-type containing 2)
- FERMT2 (FERM domain containing kindlin 2)
- AHNAK2 (AHNAK nucleoprotein 2)
- JCHAIN (joining chain of multimeric IgA and IgM)
- SFN (stratifin)
- MT1X (metallothionein 1X)
- SLC39A6 (solute carrier family 39 member 6)
- CCND1 (cyclin D1)
- S100A2 (S100 calcium binding protein A2)
- MGLL (monoglyceride lipase)
- CALML3 (calmodulin like 3)
- MT1E (metallothionein 1E)

Decreased expression (73):
ADAMTS1, ANK3, IFIT1, TM4SF1, FGG, UBE2C, KCNJ16, HLA-F, HILPDA, RNF128, BHLHE41, RGS2, RASGRP1, MGP, HEG1, PIK3C2B, AKR1C3, NQO1, HLA-DQA1, MIR9-1HG, MDFIC, FIS1, SLC16A4, UCHL1, BEX1,
MDK, ABCC3, RNASE4, SOX4, FGB, CDK1, MAOB, UBE2A, IL17RB, DEPP1, IGFBP5, CDKN1C, VCAM1, HES1, EMP1, KDELR3, GLRX, FAR2, RAP1GAP, ASPN, MYRF, CXCL10, TSPAN6, SEL1L3, SYNE3,
PLIN2, PROM1, WEE1, KLHL9, PDZK1, ASS1, ST3GAL5, AKR1C1, SLC2A10, TOP2A, SHTN1, SULF1, ABAT, CFI, CD99, LGALS3, SNAP25, AKR1C2, IFI44L, CYBA, MX1, ALDH3A1, MXRA5

Set: BRD-A22783572_-666_A549_24.0_h_10.0_um
